# GSE168797 1 V 3 CANNABIDIOL HUMAN

Organism: Homo sapiens
Source: Enrichr library RummaGEO DrugPerturbations 2025
Set type: genes differentially expressed after treatment with a drug or compound
Resource: https://rummageo.com/

Up-regulated or higher (78):
ABLIM3, ALDH1A3, ALDH3A1, AMDHD2, ANXA10, APOL4, ARL4C, ATP8B2, C20orf96, CCN3, CD84, CLCN7, CORO6, CPT1A, CRISPLD2, CRLF2, CYP1A1, CYP1B1, DAGLA, EEIG1, EPHB2, EXT1, FOSL1, GNPDA1, GNS,
GPRC5B, GREM1, GRINA, HEATR6, IL17RA, KCNE4, LIMK1, MEGF6, MVP, NDRG4, NPAS2, NR0B1, NR5A2, NTN4, OR5H1, OSGIN1, OTUD6A, PI4K2A, PLAU, PLEKHM1, PLIN2, PPIF, PREX1, RAP1GAP, SERPINE2,
SGK3, SH2B3, SIPA1L2, SLC3A2, SLC48A1, SLC6A6, SMAD3, SNX8, SQSTM1, ST3GAL5, STAT6, STC2, STK32B, SYNJ2, TBC1D3L, TIPARP, TMEM156, TMEM176B, TNFRSF21, TPRA1, TRIM25, TRIML2, TXNRD1, UAP1L1, UGT1A4,
USP25, VAT1, WDR47

Down-regulated or lower (83):
- AGR2 (anterior gradient 2, protein disulphide isomerase family member)
- ANTXR1 (ANTXR cell adhesion molecule 1)
- B4GALT1 (beta-1,4-galactosyltransferase 1)
- BANK1 (B cell scaffold protein with ankyrin repeats 1)
- BCL11B (BCL11 transcription factor B)
- C5 (complement C5)
- CADM1 (cell adhesion molecule 1)
- CALHM5 (calcium homeostasis modulator family member 5)
- CASTOR2 (cytosolic arginine sensor for mTORC1 subunit 2)
- CD24 (CD24 molecule)
- COL5A2 (collagen type V alpha 2 chain)
- CSRP1 (cysteine and glycine rich protein 1)
- CXCL5 (C-X-C motif chemokine ligand 5)
- DCDC2 (doublecortin domain containing 2)
- DIO2 (iodothyronine deiodinase 2)
- DNAJC12 (DnaJ heat shock protein family (Hsp40) member C12)
- EPAS1 (endothelial PAS domain protein 1)
- FBN2 (fibrillin 2)
- FDFT1 (farnesyl-diphosphate farnesyltransferase 1)
- FKBP7 (FKBP prolyl isomerase 7)
- FLRT3 (fibronectin leucine rich transmembrane protein 3)
- FNBP1L (formin binding protein 1 like)
- FRY (FRY microtubule binding protein)
- GALNT15 (polypeptide N-acetylgalactosaminyltransferase 15)
- GPX2 (glutathione peroxidase 2)
- HLA-DMB (major histocompatibility complex, class II, DM beta)
- HMGCR (3-hydroxy-3-methylglutaryl-CoA reductase)
- HMGCS1 (3-hydroxy-3-methylglutaryl-CoA synthase 1)
- HP1BP3 (heterochromatin protein 1 binding protein 3)
- HS3ST6 (heparan sulfate-glucosamine 3-sulfotransferase 6)
- IFT81 (intraflagellar transport 81)
- INSL4 (insulin like 4)
- INSM2 (INSM transcriptional repressor 2)
- ITGA7 (integrin subunit alpha 7)
- JADE1 (jade family PHD finger 1)
- KLB (klotho beta)
- MAP2K6 (mitogen-activated protein kinase kinase 6)
- MAP7 (microtubule associated protein 7)
- MSMO1 (methylsterol monooxygenase 1)
- MTUS1 (microtubule associated scaffold protein 1)
- NEDD9 (neural precursor cell expressed, developmentally down-regulated 9)
- NFIA (nuclear factor I A)
- NR4A1 (nuclear receptor subfamily 4 group A member 1)
- NR4A2 (nuclear receptor subfamily 4 group A member 2)
- NRCAM (neuronal cell adhesion molecule)
- NTRK3 (neurotrophic receptor tyrosine kinase 3)
- PDE10A (phosphodiesterase 10A)
- PDE1C (phosphodiesterase 1C)
- PDE3A (phosphodiesterase 3A)
- PDE4D (phosphodiesterase 4D)
- PDE8A (phosphodiesterase 8A)
- PDLIM5 (PDZ and LIM domain 5)
- PHLDB2 (pleckstrin homology like domain family B member 2)
- PON3 (paraoxonase 3)
- PPP1R3C (protein phosphatase 1 regulatory subunit 3C)
- PROCR (protein C receptor)
- PYROXD2 (pyridine nucleotide-disulphide oxidoreductase domain 2)
- RASSF9 (Ras association domain family member 9)
- RGS4 (regulator of G protein signaling 4)
- RHOU (ras homolog family member U)
- SDHAF3 (succinate dehydrogenase complex assembly factor 3)
- SLC12A2 (solute carrier family 12 member 2)
- SLC45A4 (solute carrier family 45 member 4)
- SMAD2 (SMAD family member 2)
- SMIM29 (small integral membrane protein 29)
- SMOC1 (SPARC related modular calcium binding 1)
- ST6GAL2 (ST6 beta-galactoside alpha-2,6-sialyltransferase 2)
- SUSD2 (sushi domain containing 2)
- SYNPO (synaptopodin)
- TAGLN3 (transgelin 3)
- TBC1D8B (TBC1 domain family member 8B)
- TCP11L1 (t-complex 11 like 1)
- TENM3 (teneurin transmembrane protein 3)
- TENT5A (terminal nucleotidyltransferase 5A)
- TGM2 (transglutaminase 2)
- TM4SF4 (transmembrane 4 L six family member 4)
- TMED7-TICAM2 (TMED7-TICAM2 readthrough)
- TMEM97 (transmembrane protein 97)
- TNFSF15 (TNF superfamily member 15)
- TSPAN13 (tetraspanin 13)
- WEE2 (WEE2 oocyte meiosis inhibiting kinase)
- WWC1 (WW and C2 domain containing 1)
- ZBTB38 (zinc finger and BTB domain containing 38)

Study: GSE168797
